MGS725 Murine age11wk heart SRC 2 KO v WT GSE41558
Mus musculus, Enrichr library SysMyo Muscle Gene Sets

Study: GSE41558
Set type: genes differentially expressed in disease samples or models against controls
Resource: http://sys-myo.rhcloud.com/

Up-regulated or higher (19):
Adhfe1, Ak4, Akap17b, BC004004, Bckdhb, Gcdh, Gstm1, Kyat3, Lepr, Lingo3, Mfap3l, Mmut, Nacc2, Nampt, Slc25a20, Slc25a29, Sord, Tmem38b, Tsc22d3
